# Mouse Spiny Projection Neurons-Enriched Genes PMID30811995

Organism: Homo sapiens
Source: Enrichr library HDSigDB Human 2021
Set type: gene signatures collected for Huntington's disease research
Resource: https://www.hdinhd.org/

Genes (890):
SHISA2, ST8SIA3, DNAJA1, WDR77, OBSCN, TEFM, ARPC5L, PPP1R1B, FBLL1, CAP2, ANO3, TIAM1, APEX1, DCTN6, NDUFAF4, MYO5B, LIN7A, HSD17B10, RAD9B, SYNDIG1, ADGRL4, TENM2, PKP2, RELN, RBBP7,
YWHAB, PSMD13, ZNF706, SLC4A11, PHLDA1, HAT1, SENP2, KCNK2, CLTA, ZNF804A, UBXN6, ACAT1, BEX4, COCH, TRIAP1, HDDC3, LPL, MAT2A, FANCI, ADRM1, GNL3, PDZD2, REPS2, DNAJB4, TCF7,
UQCRB, METTL23, TCP1, NDUFA11, BRCC3, TMEM167A, CALM3, PLPPR4, HOMER1, TOP1, SHB, CBFA2T3, BCL11B, GID8, FGF11, MEF2A, WDR33, PROM1, ZNF503, ACKR2, PAK1IP1, HRAS, CRY1, GRB7, DRG1,
HMGN1, LEO1, FIG4, PPIE, POU3F4, SLC25A11, MYL12B, TPGS1, LDHA, AKAP5, LRRTM1, TXN, CD93, ARPP21, NALCN, GPR75, GPRIN3, MID2, REM2, AMD1, RAB11FIP1, RRS1, FGF14, KRT10, C2CD2L,
CNST, DDX54, STRIP2, FAM171A1, TIMCC, CX3CL1, PHEX, HBEGF, MED4, TEX10, FBXO11, PDIA3, ZDBF2, OLA1, DLX5, UBTF, NEMF, TPR, PRPS1, TIAM2, NECAB1, RBM24, HSP90AB3P, NR3C2, XBP1,
PSMC2, CYP46A1, TUSC3, NETO2, FOXG1, RAB24, AKR1C1, STRA6, PPTC7, ENSA, FNDC1, MXRA8, PPP2R1A, TOGARAM1, CCT4, KCND2, IDE, HS6ST2, RBM17, ETV5, ITGB1BP1, PRKAR1A, DDX50, TMEM179, KLHL2,
RGS14, PSMA4, RFX3, PCP4L1, TMC8, CARHSP1, FNDC3B, TARS1, CSTB, PDS5B, RGS4, TMEM200B, PSMA6, FLT1, SMNDC1, KDM7A, TUG1, CDH8, PJA1, TRIB2, TRMT10A, HBA2, GALNT13, SMAD3, SHOC2,
ADCK1, KCNIP4, DUT, PRSS56, ITGBL1, HEBP1, MRPL39, COG6, TBPL1, SRP19, ARPC2, PIF1, CELF1, SCN3B, MRPL27, CD4, RPS18, ZNF48, FKBP1C, ANKRD34B, ARHGEF15, NOL8, FEM1C, URB2, SYN2,
NIP7, PTCHD1, EBF1, BZW2, PER1, RALA, TMEM91, MYH7, WASF1, GART, GABRB3, CAMK4, LYRM2, ILF2, AURKA, HBA1, HRH3, POFUT2, CBX4, GPR12, PREP, NDEL1, MYPOP, PRKAR2B, SFXN4,
MRPL32, SLMAP, CINP, SYT9, SORCS1, TMEM107, MBNL1, ENOPH1, CACNA2D3, H3-3A, CACYBP, SRM, NUP88, ARG2, UTP3, GABRA4, SH3RF2, ARHGEF9, SEMA3F, MDH2, PLEKHA5, ARF4, FAM110B, SOCS5, KCTD1,
PKNOX2, ALAS1, FKBP1A, NDUFAF5, GDAP1, PTPN5, DSP, JADE1, SF3A1, EIF2S1, DCLK3, KCNA5, GABARAPL3, MRPL10, FOSL2, PPP2R2A, SAR1A, EPYC, BEX2, SSTR5, NSG2, CMC1, NIFK, ASPH, CALM2,
RSL1D1, PRKCH, RBFOX1, PPP1R7, ENG, ARPC1A, VPS45, NPAS2, ZC3H15, WDR24, UST, FOXP1, LRRC49, MME, SEZ6, CNBP, CCT2, JOSD1, USP3, TLE4, PPP1R2B, ANKRD46, GCNT2, RGS2, NR4A1,
IL13RA1, STK32A, RNF113A, PEG3, CXCL12, MPHOSPH8, MAPK1, GAD2, SERPINB1, KLHL13, SHISA9, THSD7A, SV2C, SOX18, SAMTOR, WNT16, ELMO1, MARCHF5, RNPEP, DNAJA3, SYNDIG1L, SYT6, GUCY1B1, CXXC4, TLN2,
CORO7, PPP1R2, RARB, PLAAT1, SLC12A5, BANF1, SNRPD1, KDM3A, NAP1L1, CAP1, GABRG3, AIMP1, BCL7B, UTY, CFAP97, FOSB, PPP1R9A, PURA, NEDD4L, GPR88, RAB40B, CAMKV, SPATA13, LYRM1, TRIQK,
CTPS1, ALAD, MARCHF4, NANOS1, CHST15, ASH1L, RSPO1, EGR2, DACH1, CHCHD5, AP1S2, BLOC1S6, HIPK3, RPRD2, ASNS, KCNA4, DRD2, ACTN2, VTN, PENK, MDH1, ZFAND5, TMEM158, SFXN1, HPRT1,
INPP5F, KCNJ2, AKR1C4, PELI1, AZI2, TAC1, ZC3H12C, RIN1, PDE10A, ALCAM, IDH3A, PRPF38A, HSPA5, VWA7, ZIK1, PDYN, GAP43, RNF168, VDR, ZCCHC18, PDE1B, SNX25, GALNT1, CNTNAP3, RAB40A,
GRPEL1, SF3B4, TMEM64, NOCT, HDAC2, LRRC9, HTR2C, PSMD10, MYL9, COA6, HDDC2, NR4A3, RTL8B, CALB1, SNCA, CCDC6, DUSP14, FH, USP29, AFF4, CDC42EP3, MAP2K1, PER2, FLRT3, DDN,
PBX3, GUCY1A1, NOP58, ATP6AP1L, MACROD2, CHCHD10, PSIP1, KLHL8, LMO2, PMEPA1, MPP7, ETS2, DYNLT2B, GOT1, MARK1, GPR3, SERTAD4, DNAJC2, UBA5, CUEDC2, YWHAZ, PTCD2, SMUG1, BIRC2, RFESD,
NECAP1, MCTP1, SLC25A14, DENND10P1, MRPL44, GPX1, CCDC42, LSM2, ZSWIM6, NIPSNAP1, SEC24D, PDE1C, GPR6, TRAPPC13, KLF5, STK26, FKBP5, NDRG4, ISL1, DCBLD1, TIMM8B, SUMO2, ZCCHC14, SMARCD3, DTNBP1,
SMU1, ANKRD63, KCNAB1, ARPP19, COPS3, NMD3, SNRNP48, ACY1, POLR1H, FBXO42, FAM241A, ROCK2, SCG2, S100PBP, SLK, TCEAL3, DNAH6, KPNA1, MPZL3, CCAR1, KCNS2, RAB3IP, BECN1, EMC4, SLC38A5,
PSMB4, BOD1L1, ITFG1, PDCD6, BCL6, AKAP9, HSPH1, PLPP6, NAP1L3, GPATCH11, MRPS18C, CRLS1, BEX3, CDH5, DSG1, NEXN, ZNF292, SSB, DUS2, ADSS2, RERG, FANCB, NDFIP1, SPATS2L, CCM2,
UMPS, RPL31, CCT3, AKR1C3, FOXO1, ARHGAP6, RRP1, HBB, MYO3B, TINAGL1, ACTR6, ITPKA, RASGRP1, MAGEE1, OCLN, MRPS9, PLTP, RPS6KA3, RTL6, ZNF831, CFAP298, LZTFL1, MRPS2, EGR1, KBTBD7,
UMAD1, RGS5, MTPN, RAB3C, PJA2, GRIK2, CNTNAP3B, SH3BGRL3, MMD, H3-5, CX3CR1, IRAK1BP1, MRTFA, RUNX1T1, TMEM185A, GPR83, SPRED1, PDP1, TBC1D8, TSTD3P, DPY19L3, RTL8C, TESC, NUP50, JCAD,
LRATD2, PCDHB3, MAP3K13, SYT4, ADAMTS3, ATP6V1D, SGIP1, RHEB, MAGOHB, CDO1, CPNE5, FLYWCH2, CFAP54, MAGED1, YPEL2, SOWAHA, BGN, DNAL4, KCNQ5, SLIT3, MPP1, SACS, OSTC, CLVS1, DRD1,
PDE7B, TGS1, PLPP1, OSBPL8, NECAB2, ARHGAP20, RUNDC3B, SCG5, ZNF385B, CNOT7, CLDN12, KITLG, ZCCHC12, MTX2, ATG12, EHBP1L1, PSMD6, MED27, CEP126, LAMB1, GLRX3, GABARAPL1, IFT22, ALDOA, IDO1,
ELMOD1, FNDC9, CHORDC1, MTREX, PPP3R1, HAGH, RND3, ANKRD49, ONECUT2, EDN3, ARHGEF3, NDUFB4, LAMC3, P2RY1, PTPRB, CTXN1, MYL12A, FRMD6, ITPA, HNRNPA0, LMO4, EIF4E3, TARS3, PRDX3, GZF1,
SLITRK4, SPATA2L, LONRF2, IGF2, THYN1, PLCB1, ORAI2, KCNIP2, ARF1, CEP19, PAK3, SRXN1, FOXK2, RPP25L, PPP2CA, RTL8A, ISCA1, ARPC5, TMEM68, SIX3, ENO1, TSNAX, RRAGD, ACBD6, KCTD8,
WAC, ERICH3, MBNL2, MRPL21, CYRIA, CFAP20, PNMA8B, RARS1, TH, MAPRE2, ARHGAP18, PTK2B, CAMK1G, LINGO3, PSMD14, GCC2, CYB5A, ABCE1, CITED2, LSM1, POU3F1, KIAA1143, NOP10, PIM2, RBP4,
LZTS3, DGKB, FKBP3, DPF1, EXOC3, ZHX1, DENND10, ZNF770, CASD1, CRABP2, CCNH, CNTNAP3C, SDHAF4, CHN1, NCBP2L, CLIP4, CRIP2, HBD, MAP9, CPNE8, MRPS33, SMARCD1, TLNRD1, PPP4R4, ATL1,
RPS6KA6, THUMPD1, PPP3CA, PCDH17, NSG1, COQ10B, PDE4B, MLLT11, KAZN, GASK1B, ERCC1, PFDN1, DCAF13, MED21, WASL, CRACDL, RGS8, HSP90AB1, CNOT6, RC3H2, SYCP1, PLK2, SWI5, PAM16, DAB1,
MAN1A1, PPP3CB, GRM4, FHIT, SRGAP1, CALY, G3BP2, VGF, CHMP1B2P, RNF150, UBE2B, IP6K2, PPP1CB, USP45, PRKACB, SCN3A, RXRG, PGAM2, GMNN, CLDN23, PCDHB4, BEX1, ZBTB38, SUMO1, SPTB,
FOXP2, RIT2, HPCA, PSMC3IP, RASD2, PWWP3B, ITM2A, PSMG2, CSTF2T, RUVBL2, GTF2E2, TCEAL5, SUMO3, GHITM, KDM6A, BBS12, GPBP1, ARFRP1, CHMP1B, NCBP2, KHDC4, NDUFS4, EIF3J, NDUFAF8, TSC22D1,
RPA3, SERPINA9, SEC14L1, PIP4P2, ATP5F1C, RPRML, FN1, LCMT1, CACNA1C, AP1AR, CNKSR2, SLITRK6, RAB2A, HSPA4L, RIC8B, PSMC6, MAK, PLCXD1, ISYNA1, DGAT2, MRTFB, CAMK2B, AKR1C2, RCN1, POMP,
GPR63, CHCHD1, CDK2AP2, RBM43, GNAL, RANBP2, STAU2, IMP4, KLHL15, ZDHHC13, WNT2, RAB40AL, NRGN, RND2, AP4S1, ABAT, ING2, SSNA1, ADGRF5, MPPED2, PPP1R2P1, LRRC42, SRGN, STRAP, NYAP2,
ACTR3B, MPPE1, ADORA2B, NRSN2, GAD1, PLRG1, TSPYL5, MYOF, CENPO, NCDN, BAIAP2, ZBTB11, INKA2, LIN37, SPOCK3, AXIN1, DCTN3, LRRN3, DUSP6, RCL1, CHODL, COX5A, DYSF, CD47, CACNG4,
ERLIN1, PDZD8, ZNF605, WDR75, TDRP, TAB3, DCUN1D5, WDR17, TCAF1, HTR1B, ANKRD37, SLITRK3, BBS2, CYRIB, MPV17L

Study: PMID:30811995
